# SA-418267

Organism: Homo sapiens
Source: Enrichr library LINCS L1000 Chem Pert Consensus Sigs
Set type: genes differentially expressed after treatment with a drug or compound
Resource: https://maayanlab.cloud/sigcom-lincs/#/Download

Up-regulated or higher (248):
METRN, IFI16, SPATS2L, TOR1A, RAD51, PTH2R, ADGRL2, BHMT2, PTHLH, ACAT2, DYNLL1, CBFB, ICAM1, KCNJ16, RRAD, NDFIP1, ACLY, CDH1, VCAN, HNRNPA2B1, IL1A, HNRNPD, THBD, SRM, GNAI1,
SKP1, SDC1, CX3CL1, KLHL41, FSTL1, ELN, CORO1A, STAP2, MECOM, FBN2, UBE2C, BHMT, SCRG1, INHBE, EZR, IL33R, GZMB, PTX3, RAD23B, MYL2, PHKA1, PRDX2, LSM5, FABP5, HSP90B1,
IL32, SF3B1, ACP6, NXPE3, PRKAR1A, COL4A1, ULK2, FAM169A, CHEK1, ADGRG1, SERP1, ISLR, TNS1, MRPS16, ADCY7, ACD, FMO3, IGFBP4, MARCKS, MTREX, JAK1, PCDH17, FABP7, CHD1L, UBE2E3,
ANP32E, S100A2, FOXG1, AURKB, PSMA7, HLA-DPB1, UGP2, LOXL1, RIPOR1, ESM1, WWTR1, HNRNPAB, SNX7, THBS2, RAB21, ELK3, KIF23, IL1B, RRS1, HAS2, YWHAE, TES, B3GALNT1, ACSL4, DYSF,
IBTK, IMPA2, IPO7, PDIA6, BACE2, S100A10, SERPINB3, UBA5, COL9A3, CCNC, PDIA3, FST, TGFB3, GAS6, PLS3, FGFBP1, LIPG, TXNDC9, RBP1, TACSTD2, ALDOA, TCP1, NHERF1, THY1, THBS4,
PIM1, TCF12, AQP3, ALDH3B2, MTAP, COMP, ADA2, ANGPTL4, SLC35G2, HLA-DPA1, HILPDA, NKX2-2, MSH6, BZW1, MAPK1, ZNF232, PLSCR3, CCND1, ENPEP, C1QBP, PSMB6, GPR171, ENO1, EPS8L2, TOM1L1,
HTRA1, SAMSN1, PHLDA1, PLEKHJ1, PDZK1, PIK3CD, ADGRG2, BGN, IDH2, HSPD1, PHLDA2, GLI2, DDAH1, KRT18, SULF1, PTPN13, DHRS2, TPM1, SELPLG, CTSC, SOX11, PDGFC, RRBP1, EIF3J, PLVAP,
KRT7, TFPI2, INAVA, MLC1, SERPINB2, CDV3, UPP1, ANXA6, INHBA, CYP24A1, GDI2, ALB, ITGAE, TPBG, PLK1, IL13RA2, PLPBP, SMYD2, AEBP1, AKAP12, FBXO11, MFAP2, COXFA4L2, CRIP2, POPDC3,
SLC20A1, TICAM1, PVALB, EPCAM, GLO1, APOLD1, IGF1R, FLG, MOXD1, TNKS2, RBM39, AK4, AREG, KRT19, TYRP1, CDH2, ACTA1, CXCL9, EIF4G2, SERPING1, THBS1, SENP6, TAF15, CIT, RBMS1,
RNF167, IL1RAP, TAGLN, TNIP1, ELAVL1, SDC4, CCNA2, FNDC3B, TMBIM6, HSPB8, CBX1, XPO7, PCNA, MYL12B, CRIP1, TCEA1, TOP1, HCLS1, LYPLA1, CUX2, POSTN, YWHAZ, LASP1

Down-regulated or lower (245):
CYP27B1, TBX3, DUOX2, ZNF652, PAPSS2, METTL1, GNG12, MAP3K5, CITED1, ENPP1, DUSP5, ZMAT3, MEOX2, F13A1, KLF2, ARID4B, PDGFRL, KCNN4, GRB7, GIMAP4, PF4, IGF2BP3, SLC1A3, SLC26A2, SAT1,
SCPEP1, HBB, INSM1, SLC44A4, SCGB2A1, PRPH, PRPF4, SERINC5, TACC1, CAST, PIK3IP1, CYP1B1, SCG5, SHC1, SLC75A1, BANK1, LMO2, SEZ6L2, GNS, PFKM, ATF3, GPNMB, TMEM255A, COLEC12, HOXC6,
PRAME, JCHAIN, TSPAN31, SNCAIP, PIP, CBX7, HOXB13, IRS2, CDK4, APOD, LY75, BUD31, SYT1, SMYD3, CASP10, STIMATE, STAR, CDC25B, SIDT2, BMP4, ID1, ZNF394, RAI2, LY6E, NUPR1,
CCN3, MMP7, SFRP1, CLU, SLC12A8, TSPAN7, MITF, SFRP4, ZNF331, SCN3A, PDE9A, CD40, MNDA, CDH17, MID1, ARHGEF10, CYBB, PCP4, OVGP1, ABCA8, DNAJA3, CPM, TNIK, SRC, MAGEB2,
PRKAR2B, IKZF1, NVL, RARRES1, CTSL, TXNIP, SNAP29, P2RX4, BASP1, CDK19, R3HDM2, FABP4, GSDME, ZNF12, SIGLEC15, RTN1, MAP7, CYBRD1, HEXB, FGF13, COMT, CHIT1, MUC4, NGDN, MS4A1,
ZNF586, IL13RA1, TOX3, TMSB15A, NMU, GSN, ID3, GSDMB, PIGR, CFB, CYTIP, ZBTB20, SEMA6A, ZNF430, QPCT, ARMCX3, MYLIP, NR4A2, DNASE1L1, MSX1, CHGB, OLFM4, DLK1, IL7R, NRGN,
AVPI1, CD9, TMC5, CHI3L1, NFKB2, SHOX2, S100A8, REEP1, ARMCX1, SORBS2, MTUS1, CRISP3, SNCG, NT5E, CHRNA3, EPHX2, S100A9, BEX3, TBXA2R, STX3, PROS1, PLA2G7, FUCA1, CFD, SLC30A1,
GMPR, LCN2, RELN, SLC35D1, NEO1, ATP8A1, ADH1B, CCZ1B, TIMP1, OSR2, SNAP25, PTCH1, LEF1, HIC2, SRGN, CD99, ACOT13, SCGB1D2, TRIM2, BTG1, SLC12A2, DDIT3, VAMP1, USP18, CTSK,
DEGS1, ELANE, CCL21, KCNJ2, DST, GRIA2, GPR137B, ATP9A, JUNB, TMEM158, PDP1, NTRK2, NR4A1, PDGFD, DMBT1, ZKSCAN1, GPRASP1, ZNF14, HMG20B, C2CD2, TMEM164, TMPRSS2, L1CAM, BLVRA, SLC17A5,
ST6GALNAC5, GREM1, CEACAM6, ADAMDEC1, CEACAM5, SAV1, CAMP, FAXDC2, MMP12, TCEAL9, NR3C2, VTCN1, FIS1, FSD1, ZFPM2, GNG11, CLDN8, PRRG1, PMP22, GDF15
